Cell-essential genes in T.T
Homo sapiens, BioGRID ORCS

Cells: T.T (Esophageal Squamous Cell Carcinoma Cell Line)
Setup: Timecourse, 18 Doublings
Phenotype: cell proliferation
Library: CRISPRn targeted epigenetic regulator library (Wöhrle, 2019) (CRISPRn, knockout, Cas9)
Format: Pool, negative selection
Genes scored: 179
Analysis: Robust-rank aggregation (RRA)
Hit criterion: Score.1 (RRA score) < -0.5
Study: Ehrenhöfer-Wölfer K (2019), PMID 31406271

Hits (82):
- BRD4 (bromodomain containing 4): RRA score -6.99
- EP300 (EP300 lysine acetyltransferase): RRA score -6.65
- ELP3 (elongator acetyltransferase complex subunit 3): RRA score -5.24
- HDAC3 (histone deacetylase 3): RRA score -4.71
- SMARCA4 (SWI/SNF related BAF chromatin remodeling complex subunit ATPase 4): RRA score -4.5
- DOT1L (DOT1 like histone lysine methyltransferase): RRA score -4.19
- GTF3C4 (general transcription factor IIIC subunit 4): RRA score -4.13
- CDK9 (cyclin dependent kinase 9): RRA score -3.88
- KDM8 (lysine demethylase 8 (putative)): RRA score -3.78
- EHMT2 (euchromatic histone lysine methyltransferase 2): RRA score -3.73
- POLR2A (RNA polymerase II subunit A): RRA score -3.62
- SETD2 (SET domain containing 2, histone lysine methyltransferase): RRA score -3.6
- BRD2 (bromodomain containing 2): RRA score -3.58
- KDM2A (lysine demethylase 2A): RRA score -3.58
- SETDB1 (SET domain bifurcated histone lysine methyltransferase 1): RRA score -3.5
- TRIM33 (tripartite motif containing 33): RRA score -3.48
- KAT2A (lysine acetyltransferase 2A): RRA score -3.41
- TTF2 (transcription termination factor 2): RRA score -3.39
- PRMT5 (protein arginine methyltransferase 5): RRA score -3.38
- EHMT1 (euchromatic histone lysine methyltransferase 1): RRA score -3.18
- KDM1A (lysine demethylase 1A): RRA score -3.13
- CHD1L (chromodomain helicase DNA binding protein 1 like): RRA score -3.01
- KAT5 (lysine acetyltransferase 5): RRA score -2.95
- INO80 (INO80 complex ATPase subunit): RRA score -2.89
- BRD8 (bromodomain containing 8): RRA score -2.88
- TAF1 (TATA-box binding protein associated factor 1): RRA score -2.88
- PBRM1 (polybromo 1): RRA score -2.83
- SETD1A (SET domain containing 1A, histone lysine methyltransferase): RRA score -2.82
- KMT5B (lysine methyltransferase 5B): RRA score -2.77
- EP400 (E1A binding protein p400): RRA score -2.72
- HDAC1 (histone deacetylase 1): RRA score -2.65
- KMT2B (lysine methyltransferase 2B): RRA score -2.61
- KAT8 (lysine acetyltransferase 8): RRA score -2.56
- KDM3B (lysine demethylase 3B): RRA score -2.48
- KMT5A (lysine methyltransferase 5A): RRA score -2.4
- CHD4 (chromodomain helicase DNA binding protein 4): RRA score -2.31
- RPL9 (ribosomal protein L9): RRA score -2.28
- SRCAP (Snf2 related CREBBP activator protein): RRA score -2.27
- RPL23A (ribosomal protein L23a): RRA score -2.2
- PRMT1 (protein arginine methyltransferase 1): RRA score -2.15
- NAT10 (N-acetyltransferase 10): RRA score -2.1
- NSD1 (nuclear receptor binding SET domain protein 1): RRA score -2
- RPA3 (replication protein A3): RRA score -1.92
- BAZ1B (bromodomain adjacent to zinc finger domain 1B): RRA score -1.86
- CDK1 (cyclin dependent kinase 1): RRA score -1.65
- SIRT6 (sirtuin 6): RRA score -1.59
- CARM1 (coactivator associated arginine methyltransferase 1): RRA score -1.54
- KDM2B (lysine demethylase 2B): RRA score -1.46
- PCNA (proliferating cell nuclear antigen): RRA score -1.43
- HDAC8 (histone deacetylase 8): RRA score -1.41
- PRMT7 (protein arginine methyltransferase 7): RRA score -1.39
- CHD8 (chromodomain helicase DNA binding protein 8): RRA score -1.31
- CREBBP (CREB binding lysine acetyltransferase): RRA score -1.25
- KMT2D (lysine methyltransferase 2D): RRA score -1.23
- HDAC6 (histone deacetylase 6): RRA score -1.21
- JMJD6 (jumonji domain containing 6, arginine demethylase and lysine hydroxylase): RRA score -1.2
- TRIM28 (tripartite motif containing 28): RRA score -1.13
- KAT7 (lysine acetyltransferase 7): RRA score -1.09
- SETD1B (SET domain containing 1B, histone lysine methyltransferase): RRA score -1.04
- SNAP47 (synaptosome associated protein 47): RRA score -1
- KDM5B (lysine demethylase 5B): RRA score -0.936
- ATRX (ATRX chromatin remodeler): RRA score -0.848
- ACAT1 (acetyl-CoA acetyltransferase 1): RRA score -0.843
- ASH1L (ASH1 like histone lysine methyltransferase): RRA score -0.834
- CHD2 (chromodomain helicase DNA binding protein 2): RRA score -0.818
- BPTF (bromodomain PHD finger transcription factor): RRA score -0.815
- TET3 (tet methylcytosine dioxygenase 3): RRA score -0.815
- SMYD3 (SET and MYND domain containing 3): RRA score -0.738
- HIF1AN (hypoxia inducible factor 1 subunit alpha inhibitor): RRA score -0.737
- KDM4A (lysine demethylase 4A): RRA score -0.714
- RAD54L2 (RAD54 like 2): RRA score -0.684
- SIRT7 (sirtuin 7): RRA score -0.655
- BRD3 (bromodomain containing 3): RRA score -0.597
- SMARCA2 (SWI/SNF related BAF chromatin remodeling complex subunit ATPase 2): RRA score -0.593
- KDM4B (lysine demethylase 4B): RRA score -0.582
- BRPF1 (bromodomain and PHD finger containing 1): RRA score -0.58
- HDAC7 (histone deacetylase 7): RRA score -0.574
- NSD2 (nuclear receptor binding SET domain protein 2): RRA score -0.569
- SMYD1 (SET and MYND domain containing 1): RRA score -0.544
- PRMT9 (protein arginine methyltransferase 9): RRA score -0.535
- NCOA3 (nuclear receptor coactivator 3): RRA score -0.532
- HDAC5 (histone deacetylase 5): RRA score -0.501
